# Atf6 KO mouse GSE35651 sample 2661

Organism: Mus musculus
Source: Enrichr library Gene Perturbations from GEO
Set type: genes differentially expressed after knockdown, knockout, mutation or overexpression of the named gene
Resource: http://www.ncbi.nlm.nih.gov/geo/

Up-regulated or higher (208):
Cdt1, Kif18b, Lsr, Oosp1, Tg, Npb, Pthlh, Cd2, Fut9, Igkv3-4, Ptpro, Gm5547, Ighv5-17, Spink4, Chac1, Csn3, Sh3rf2, Tnfrsf13c, Dtl, Neil3, Gm4862, Plk1, Rgs14, Cldn10, 1810008I18Rik,
Cenph, Pnliprp2, Cfap95, Nfe2, Igkv4-57-1, Usp2, Hoxd11, Defa4, Exo1, H3c1, Ighg, Rn28s1, Kcnmb4os2, Cdc42bpg, Igh-V10, Igkv6-20, Igkv4-55, Ighv14-4, Scd1, Ang2, Cd209f, Pkp1, E2f8, Itln1, Mcm5,
Cd209d, Pla2g2a, Tk1, Pdzd9, Ighv6-6, H2ac13, Il13ra2, Igk-V21, E2f4, Mcpt1, Ahsp, Igh-V7183, Ano1, Tmprss13, Dll3, Gsta3, LOC672450, Lmnb1, Pla2g4c, Tpsb2, Stmn1, Fam162b, Igh-VJ558, Tnfrsf17, Ms4a10,
Ighv1-47, Fmo1, Ear10, Ighv1-77, Igkv1-117, Krt16, Lars2, Grifin, LOC382693, Aldh1l2, Dnah8, Mex3a, Cfhr4, Ube2c, Cdo1, Spta1, Pcsk9, Psat1, Krtap13-20, Krtap21-1, Fabp6, Nat8f5, Zfp185, Retnlg, Igkv9-120,
Mcpt2, Cyp2c39, Cd55b, Ncapg, Gm8096, Hpn, Spint2, Hoxd13, Irf4, Cd5l, Dyrk3, H1f5, Padi4, Slc7a11, 4930544G11Rik, Grn, Slpi, Igkv13-84, H2ac4, Ighm, Phgdh, Rnase2a, Map4k1, Adamts15, Scgb2b20,
Gpr83, H2ac23, Ces1c, Fxyd2, Sp5, Gapt, Ccr10, Cpa3, Iqgap3, Rgcc, Sult1e1, Fcer1a, Platr26, V165-D-J-C mu, Gabra4, Greb1, Il5ra, Stk39, Prss53, Igkv4-91, Clps, Igkv6-14, Igkv4-59, Rbp2, Tent5c,
Gjd3, Mcpt4, Lockd, Cacna1s, Mcc, Igkv10-96, Aard, H2ac15, Tmem163, 2900079G21Rik, Casp14, Stra6, Adarb2, Igkv19-93, Syt10, Kcnj16, Reg4, Scnn1g, Pou2af1, Cenpm, H1f1, Tnnt2, Igkv8-19, Pola1, Pnliprp1,
Slc7a5, Lgr5, Hhip, Psrc1, Serinc4, Uhrf1, Ighv1-19, Igha, Mzb1, Gm12503, Hamp2, Ccl24, Igkv4-86, Trpv6, A4gnt, Retnla, Igkv4-72, Bcat1, Sp140l1, Ighv1-54, Clca2, Cma1, Igkv4-53, Cxcl14, Sp140l2,
Hoxd10, Axin2, Cd79b, Gtse1, Ccr3, Slc34a1, Igkv14-111, Cma2

Down-regulated or lower (391):
LOC102638165, 1700009N14Rik, Or7g30, Or5b112, Or13j1, Ccdc198, Isl2, Speer2, Timd4, Acot6, Reg3b, 4930456L15Rik, Or4c11c, Nkx2-5, A530013C23Rik, Or2ak7, LOC102639102, Or52h2, Cst11, Ube2q2l, A930005C09Rik, BC055111, Lypd6, Or1p1, Or6k6,
Or11i1, Crtam, 4930405H06Rik, Ugt2a1, Or2a56, Cxcl9, Htr1d, Or2av9, Dio2, Lce1a1, Or52a33, Galnt13, Foxg1, 4933406B17Rik, Scgb2b2, Cfap61, Psca, Or2a25, Saxo5, Slc6a20b, Krt75, Slc38a4, Arg2, Adamts4, Tdo2,
Pde11a, 1700019A02Rik, Tas1r2, Plscr1l1, Ntsr2, Ccdc162, Or1n1b, A730094L24Rik, Aanat, Htr6, 9630030I15Rik, Padi6, Vmn1r62, A030005K14Rik, Fgf15, 4930448F12Rik, Prap1, Or5p58, Ralyl, D330013E07Rik, Or4p20, Myf6, Fabp7, Or56b35, Or4c35,
Usp17la, Or5d36, Atf6, Or6c69b, Tff2, Col28a1, Or4g17, Syt6, Fads6, Or12e13, Or4a68, Trav6d-6, Gpr6, Mtnr1b, Or5g23, Galr1, Klra15, Hmgcs2, Xlr3c, Or4c124, Vmn2r30, Mageb16, Avpr1b, Tas1r3, Adam18,
Atp1a4, 1700067P10Rik, Or51e1, Tex12, Or4f56, Fpr-rs3, Epha7, Or2b2, Cxcl10, Or1j11, Or52h1, Maml3, Tmem139, Sptssb, Ak4, Lypd3, 4932414J04Rik, Scd3, Ucn2, Areg, Or10j7, Or2a14, Or5p72, Gata4, Tmem114,
Klhl40, Or7a42, Cyp2b23, Il12b, Prr5l, Dpp10, Mmp10, Or51d1, Slc22a19, Or5aq7, Ttc21a, Or10d5j, Apol10a, Or2c1, AY761184, 2610206C17Rik, Colec10, Chrdl2, Mybpc3, Tmsb15a, Spesp1, Tnf, Or6f2, Adamts18, Dnajc5g,
Gm4793, Ugt2b38, Or1j17, Or5an9, Slc10a2, Gjd2os, Kcnip1, Grem1, Nexn, Or5p76, Pax7, Krt71, Or56b2, Or4k15c, A230072E10Rik, C330018A13Rik, Dnah17, Usp50, Wsb1, 4930535E02Rik, Or1e26, Xcl1, Disp3, Jhy, Mybph,
Isx, 9630055L06Rik, 4833415N18Rik, 2210019G11Rik, Ido1, Or8g4, Ugt2b5, Crhr1, Ubqln3, 6330437I11Rik, Ddx43, 1500015L24Rik, Or10h1b, Adh4, Eppin, Nos2, Nags, Plet1, Ftcd, Or10am5, Grip2, Il6, Slc51a, Mmp13, 4930401B11Rik,
Strc, Gcsam, Or5w20, Drd5, Vsig2, Dmgdh, 1700018A04Rik, Or6c5c, Or5d47, Slc10a1, Akr1c21, H2-T3, E130202H07Rik, 4833422M21Rik, Or12e9, Or4a47, Spatc1, Msc, Gm15850, H60c, Vmn1r51, Or5m9b, Or6c1b, Vmn1r231, Krt6b,
Ms4a19, Krtap4-13, Cyp3a41a, Rhox6, Ppp1r36, Or10ak13, 4930448O17Rik, Spp1, Gata3os, Or4c116, Lce1g, Or5b95, Drd2, Wfdc12, Cst13, Or9g10, Vmn1r47, Vmn1r79, Nol4, Ca12, Mup4, Or1f19, Or2q1, Or5l13, Vmn1r185,
AW495222, St8sia2, Vnn1, Lhfpl5, S100a9, Ugt2b37, Nlrp3, Or8b12i, Nlrp9c, 1700001J03Rik, Shh, Or2f1b, Trim10, Abca12, Spmap2, Cxcl1, Smim45, Or8g2, Or2y1c, Spata18, 4933416I08Rik, Or6p1, Vmn1r43, Vstm2a, Ankk1,
Mpdz, Chrna5, Or12j3, Kcnmb4os1, 1810065E05Rik, Rln1, Or52ab4, Or51ag1, Ccdc85a, 9530051G07Rik, Gabrg2, Slc13a1, Trim17, Or10j3, Ugt2b36, Il11, Prkg2, Loxhd1, Klra16, Lcn9, Dhtkd1, Clvs2, Slc22a6, Adamtsl2, Or4c11,
Klk9, Or3a1b, Bhmt, Vmn2r42, Zfp558, Or13p5, Nts, Or5c1, Vmn1r42, Bhmt2, Hs3st4, Slc47a1, Cyp2a4, BC021785, Or5p68, Or4k36, Arl14, Or3a1, Eif2b3, Cck, Unc93a, D730001G18RIK, Grm5, Or2ag12, Dmp1,
Pspn, Htr5a, Or8g2b, Cxcl11, 1700029M20Rik, Or8b46, Or12e7, Wfdc5, Or2d2, Cnga2, Zmat4, Vmn2r-ps57, Hkdc1, Actl7a, Slco1b2, Wnt5a, Vmn1r172, Or4p22, Ifng, Or52e7, Gm10248, Cckar, Serpinb9e, Krt9, Gast,
3110045C21Rik, Apol10b, Vmn1r52, Or51h1, Abca16, Mmp3, Dhrs9, Lyzl6, BC048671, Or13a18, Trex2, 4930470P17Rik, Ms4a5, Myom2, Or2aj5, Reg3g, Or4f14, 4930458B22Rik, Or7a39, Myt1l, Zfp640, Aoc1l3, Klrb1c, 1700011L22Rik, Nanos3,
Or14j7, Klra12, Acacb, Six2, Or8g54, Or2j6, 1700018B24Rik, Htr2b, Or5p59, Or7g20, Or5p79, Myot, Saxo1, Fabp1, Or6c3, Fpr1

Study: GSE35651
